Gene set: HOXA13
Species: Homo sapiens
Database: Harmonizome dataset CM4AI KOLF21J CRISPRi Gene Perturbation Atlas
Description: homeobox A13. In vertebrates, the genes encoding the class of transcription factors called homeobox genes are found in clusters named A, B, C, and D on four separate chromosomes. Expression of these proteins is spatially and temporally regulated during embryonic development. This gene is part of the A cluster on chromosome 7 and encodes a DNA-binding transcription factor which may regulate gene expression, morphogenesis, and differentiation. Expansion of a polyalanine tract in the encoded protein can cause hand-foot-uterus syndrome, also known as hand-foot-genital syndrome. [provided by RefSeq, Jul 2008] (NCBI Entrez Gene Database, 3209)
Set type: gene perturbation
Association: gene-gene perturbation associations by differential expression of gene A following perturbation of gene B
Measurement: gene expression by RNA-seq

Increased expression (224):
SLC26A9 NME5 APOA2 C6orf58 GFAP SIGLEC5 TLX2 TNFSF13 GPR21 ADAD2 TAL2 PTAFR SLC25A41 PI16 IZUMO3 HCRTR1 GFRA3 CELA3B PCDHB8 WNT3A SSTR1 CASP5 SLC25A43 TNIP3 C11orf86
MUC22 CRYGN RASSF6 GALR3 LOC105378220 ITIH6 PRR22 HIC1 EPHB3 EMCN RIMBP3C NUDT18 CA1 STRA8 POSTN RGL4 ARSI TPSD1 C1orf146 SLC28A3 KHDC3L OR7A17 RNASE1 ADAMTS9 LOC124906892
FRG2C SPRR2E CASZ1 PDC C1QTNF9B TMEM40 MIOX DOK2 LY6K KHDC1L RHCG RHCE CIMIP2C ANKRD42-DT LIPT2-AS1 H4C12 SERTM2 CCDC187 GOLGA6L7 OTOF ZAR1 LTB4R2 FAM228A MLANA FCER2
OR7C1 CFAP99 PCDHB11 MEP1A PLEKHG7 CD274 LY86 TNFRSF13B SPOCK2 SCRT2 HAPLN2 C4orf50 DYNAP HNF1B GPR132 RGS21 CDKN2A FOXI2 MIP SCIMP CFC1B DNAJC5B SERPIND1 PRM1 CPA2
TAF7L CDH10 PAGE4 ALDH3B2 PCDHGA3 BAHCC1 FOXE3 CYP1A2 CYSLTR1 ANKRD61 CPO AKR1B15 KCNA6 DNAH12 POF1B DQX1 THTPA AQP7 CRYBB3 MUC17 RRH ISLR ARHGAP40 MEPE ADAM12
ACSS1 TEX29 MB FCER1G BHLHA15 LRRC24 KCNA7 ZFHX4 QRFP CATIP TEX12 KCNV1 RBM24 ANKRD53 PDCD1LG2 LYZ NT5C1B CTSS ITGAD ZMYND10 PRSS21 TEX38 ST18 RGPD5 TAS2R43
TXK ZC3HAV1L IL37 CDCP2 PAX5 ASCL5 GLB1L DCST2 ANKRD30A R3HDML SPDEF SOST METTL21C PSMA8 AGBL1 ABCA12 EPN3 CYP4Z1 CARD6 TBC1D26 LST1 BTBD18 ITPKA TICAM1 PIK3C2G
ZIC1 CCP110 PPP1R37 BNIP3 GTF2I DOLK AIM2 STK16 CKAP4 WLS PWP1 GSG1 CA7 ACRBP PNMA8C TGFB3 RSPH6A TSPAN8 KXD1 OTUD6A SNX14 NMBR NUDT11 ARHGEF6 MSH4
VPS13B RPS16 PIP5K1A TPRG1L PSME3IP1 SPRING1 IRAG1 CFAP70 ANXA6 MOB1B HEATR5A PSMG2 MED8 FBXO38 ISOC1 RASAL1 RAPGEF4 ZNF180 DYNLRB1 MARCHF5 CCDC80 SLC35E1 MAP10 METTL5

Decreased expression (110):
LCP1, TUSC1, CRISPLD2, TCP11L2, SLC9A7, UCMA, LOC107985101, ENGASE, CAMK2G, FLT3LG, MEX3B, PCDHGB1, CSMD3, ACTR3C, ASB14, RHOV, RTP1, VCX, OXT, HTR4, GNRHR, LONRF2, HIGD1B, THPO, LHX1,
GRIN3A, SPEF2, SPACA9, TMEM190, GPHA2, C2CD4D, FAM107A, CABCOCO1, LGALS14, C17orf113, LRRC26, GABRR1, KCNG2, CXCR2, ARC, TMEM9, HELB, CNTNAP5, KLHL32, COA1, WDR6, FDXACB1, GIP, MYO18B, RARB,
SLC24A4, RHBG, NUP98, PHYKPL, FERMT3, EXOC3L2, SETD3, MYO15A, ZNF25, CCNH, AARS1, UBE2B, HIPK1, NUP54, NDUFAF4, ZNF326, KIF1B, PDE12, ANAPC4, DDX1, ZNF490, CLK4, KBTBD12, CHID1, CCDC22,
NBPF15, RHOXF1, SHLD2, CBX5, SCAF8, PPP2R1B, VBP1, SOX7, SOX30, DYRK1A, GCLM, SLC44A2, PRMT1, RPS19BP1, NOXRED1, RPL37, DCAF13, TSPAN31, ZNF862, MRPS18B, TEX2, COX6B2, ADCY2, ETF1, TMEM125,
FES, MCM5, TMEM250, GALNT18, STIM2, DHX9, ZBTB1, SNRNP40, FRMD8, BUB3
